Organism: Homo sapiens
Source: Harmonizome dataset Tahoe Therapeutics Tahoe 100M Perturbation Atlas
Set type: drug perturbation
Association: gene-drug perturbation associations by differential expression of gene following drug perturbation
Measurement: gene expression by RNA-seq

Increased expression (100):
ZNF608 COL5A2 JMJD1C HSP90AA1 VCL ADGRG6 NR4A3 SEMA3D UBAP2 NALF1 TTC3 MED13 USP9X RALGAPA1 EIF4G3 PCNX4 EIF2AK2 WLS PCBP2 SERTAD2 SIK3 CENPF SFPQ SLIT2 DST
FBXL7 TAOK1 VEGFC FERMT2 MKI67 ROCK2 RBPJ ZNF207 PDE4D NBEAL1 BAZ1B PPP4R2 NRDC PIK3R3 ARFGEF3 PDE3B NFIB INTS6 SIK2 RPLP1 MLLT10 TMTC2 SPTAN1 ZNF148 ANKRD12
VMP1 ERBB4 NFIA HNRNPR SF3B1 TBL1X BCAS3 ZSWIM6 GBE1 AP3B1 PMEPA1 AGO3 ZNF644 SMAD6 TRIP12 AFDN PCM1 BAZ2B ZC3HAV1 GPATCH8 ATP1B3 CEP350 NEBL SETD5 PAFAH1B1
SBNO1 TBCA CARD18 IGF2BP2 GNAS NEK1 ERO1A NFAT5 ITGB1 RCOR1 HNRNPC PIAS1 PBRM1 CPLANE1 KIAA1328 BMPR2 STAU1 UBR5 ARID1B KMT2E KLC1 CNOT1 HNRNPD VPS13C PRIM2

Decreased expression (100):
- CTNNA3 (catenin alpha 3)
- NPAS3 (neuronal PAS domain protein 3)
- FMNL2 (formin like 2)
- SHROOM3 (shroom family member 3)
- APBB2 (amyloid beta precursor protein binding family B member 2)
- RAD51B (RAD51 paralog B)
- SCD (stearoyl-CoA desaturase)
- HSPA5 (heat shock protein family A (Hsp70) member 5)
- GAPDH (glyceraldehyde-3-phosphate dehydrogenase)
- OSBPL10 (oxysterol binding protein like 10)
- ATP11A (ATPase phospholipid transporting 11A)
- LDHA (lactate dehydrogenase A)
- CARMIL1 (capping protein regulator and myosin 1 linker 1)
- HSP90B1 (heat shock protein 90 beta family member 1)
- TENM3 (teneurin transmembrane protein 3)
- SMYD3 (SET and MYND domain containing 3)
- PTPRG (protein tyrosine phosphatase receptor type G)
- STAT1 (signal transducer and activator of transcription 1)
- RCC1 (regulator of chromosome condensation 1)
- NRG1 (neuregulin 1)
- ITSN1 (intersectin 1)
- VPS13A (vacuolar protein sorting 13 homolog A)
- ALDH7A1 (aldehyde dehydrogenase 7 family member A1)
- WDR70 (WD repeat domain 70)
- IGF2 (insulin like growth factor 2)
- MXI1 (MAX interactor 1, dimerization protein)
- NR6A1 (nuclear receptor subfamily 6 group A member 1)
- SCAI (suppressor of cancer cell invasion)
- TRIO (trio Rho guanine nucleotide exchange factor)
- RPL31 (ribosomal protein L31)
- CTNNA2 (catenin alpha 2)
- LDLRAD3 (low density lipoprotein receptor class A domain containing 3)
- KIAA1671 (KIAA1671)
- ACACA (acetyl-CoA carboxylase alpha)
- PRICKLE1 (prickle planar cell polarity protein 1)
- P4HB (prolyl 4-hydroxylase subunit beta)
- CALU (calumenin)
- LOC112694756 (uncharaterized LOC112694756)
- MDN1 (midasin AAA ATPase 1)
- RBM25 (RNA binding motif protein 25)
- RPL7A (ribosomal protein L7a)
- MYL12A (myosin light chain 12A)
- RBM28 (RNA binding motif protein 28)
- SEC63 (SEC63 protein translocation regulator)
- TMEM178B (transmembrane protein 178B)
- FTL (ferritin light chain)
- TNRC6B (trinucleotide repeat containing adaptor 6B)
- RPS24 (ribosomal protein S24)
- TOM1L2 (target of myb1 like 2 membrane trafficking protein)
- PRKDC (protein kinase, DNA-activated, catalytic subunit)
- RPS27A (ribosomal protein S27a)
- CDC37 (cell division cycle 37, HSP90 cochaperone)
- CACNB4 (calcium voltage-gated channel auxiliary subunit beta 4)
- B2M (beta-2-microglobulin)
- PAN3 (poly(A) specific ribonuclease subunit PAN3)
- SRPK1 (SRSF protein kinase 1)
- PARD3 (par-3 family cell polarity regulator)
- USP25 (ubiquitin specific peptidase 25)
- HNRNPH1 (heterogeneous nuclear ribonucleoprotein H1)
- DIAPH2 (diaphanous related formin 2)
- PEG10 (paternally expressed 10)
- ARL15 (ARF like GTPase 15)
- TENM2 (teneurin transmembrane protein 2)
- CITED2 (Cbp/p300 interacting transactivator with ED-rich tail 2)
- ARF1 (ARF GTPase 1)
- NR5A2 (nuclear receptor subfamily 5 group A member 2)
- KIAA1958 (KIAA1958)
- ATP2A2 (ATPase sarcoplasmic/endoplasmic reticulum Ca2+ transporting 2)
- ARB2A (ARB2 cotranscriptional regulator A)
- RPS15 (ribosomal protein S15)
- RALY (RALY heterogeneous nuclear ribonucleoprotein)
- IFI6 (interferon alpha inducible protein 6)
- CHSY1 (chondroitin sulfate synthase 1)
- SMAD3 (SMAD family member 3)
- BLTP2 (bridge-like lipid transfer protein family member 2)
- SUGCT (succinyl-CoA:glutarate-CoA transferase)
- APTX (aprataxin)
- ANKRD28 (ankyrin repeat domain 28)
- SERBP1 (SERPINE1 mRNA binding protein 1)
- TOMM20 (translocase of outer mitochondrial membrane 20)
- EPN2 (epsin 2)
- RPS29 (ribosomal protein S29)
- TRAP1 (TNF receptor associated protein 1)
- CAMTA1 (calmodulin binding transcription activator 1)
- XKR6 (XK related 6)
- RPL23 (ribosomal protein L23)
- UBE2V1 (ubiquitin conjugating enzyme E2 V1)
- SCG2 (secretogranin II)
- RPL13A (ribosomal protein L13a)
- PIK3C2A (phosphatidylinositol-4-phosphate 3-kinase catalytic subunit type 2 alpha)
- TMEM117 (transmembrane protein 117)
- WDFY3 (WD repeat and FYVE domain containing 3)
- MIMS1 (mitochondrial inner membrane structural 1)
- EIF4A1 (eukaryotic translation initiation factor 4A1)
- LONP2 (lon peptidase 2, peroxisomal)
- ZNF589 (zinc finger protein 589)
- BSG (basigin (Ok blood group))
- MGAT5 (alpha-1,6-mannosylglycoprotein 6-beta-N-acetylglucosaminyltransferase)
- DIP2B (DIP2 acetate--CoA ligase B (putative))
- NELL2 (neural EGFL like 2)

Gene list: Lenalidomide (hemihydrate)_C-33 A
Lenalidomide (hemihydrate) perturbation in C-33 A cell line (Tahoe Therapeutics)
